Gene set: AURKA knockdown 96h PC3
Species: Homo sapiens
Database: Enrichr library L1000 Kinase and GPCR Perturbations
Set type: genes differentially expressed after knockdown, knockout, mutation or overexpression of the named gene
Resource: https://clue.io/

Up-regulated or higher (300):
ABTB2, ACKR5, ACR, ADAM22, ADAM3A, ADAM5, ADCY10, ADRA1A, AGFG2, AGRP, AKIRIN2-AS1, ALDOA, ARFGEF2, ARHGEF38, ASMTL-AS1, ATXN8OS, AVP, AVPR1A, B3GALT5, BAIAP2L2, BAZ2A, BMP8B, BPNT1, BRD7P3, BRS3,
C22orf46P, C3orf36, C6orf15, CA5BP1, CABP5, CACNA1G, CACNG2, CAPN11, CCDC57, CCDC71, CCDC85C, CCIN, CCKAR, CDC25C, CDH9, CEACAM3, CEACAM4, CELF3, CENPA, CEP41, CFAP70, CHRNA6, CHRNB3, CHST5, CHST8,
CLCN4, CLTB, CNTN5, CPLANE2, CRYGB, CSHL1, CUL3, DAZL, DCC, DIAPH2-AS1, DKFZP434A062, DKFZP434C153, DLGAP4, DLK2, DMRT1, DMWD, DNAH3, DRD4, DSTNP2, DTX2P1-UPK3BP1-PMS2P11, DXO, E2F4, EEF1G, EIF3F, EMID1,
EPHB4, ERICH1, FCGR1A, FGF22, FKBP6, FKBPL, FLJ20712, FMO6P, FOXD3, FOXO4, FZD1, G6PC2, GABARAPL3, GABRG3, GAS8-AS1, GBX1, GCKR, GFER, GNRH2, GPATCH4, GPR21, GPR31, GPR75, GPR85, GRIP1,
GSTCD, GUCY1A2, H2BC13, H4C5, HHLA1, HIVEP3, HK1, HMGXB3, HMX1, HR44, HRH3, HRH4, HTR1A, IFNA10, IFNA2, IFNA4, IFNA7, IGFALS, INSL3, INSL6, KCNV2, KDM4A, KDM8, KEAP1, KIAA1654,
KIF20A, KLHL18, KLHL35, KRT37, LAMA1, LGALS13, LGI2, LINC00474, LINC02249, LOC100131532, LOC100287483, LOC145678, LOC389906, LOC730227, LPAL2, LPCAT3, LRCH1, LRIT1, LRP6, LY6G6E, LYPLA2P1, LYZL6, MAML3, MAP3K14, MAP3K6,
MAP3K9, MAPK4, MAPKAPK3, MC2R, MC3R, MCF2, MECP2, MGAT3, MINK1, MIP, MTNAP1, MYCNOS, MYOG, NFATC1, NHLH1, NOS1, NPHP1, NPHP4, NPRL3, NPVF, NR0B2, NRL, NUDC, OCLM, OR10C1,
OR11A1, OR12D3, OR2C1, OR2F1, OR2F2, OR2J2, OR2S2, OR7A17, OR7C2, OR7E156P, OR7E24, OTOF, OXT, PANK3, PAX3, PCNX2, PCYT1A, PDC, PDE1B, PFKFB2, PIN1P1, PIWIL1, PKDREJ, POU6F1, PPBPP2,
PPEF1, PPP4R4, PRDM11, PRKACG, PRY, PSG11, PSG2, PTTG2, RAB35, RAB40A, RASGRF1, RASGRP2, RFPL1, RIMS2, RNF8, RPAIN, RPL13A, RPL22, RPL7, RPS15A, RPS16, RPS20, RPS24, RPS4X, SAA3P,
SAMD4B, SCN11A, SENP5, SGCD, SH2D3A, SHBG, SHCBP1L, SLC12A4, SLC22A17, SLC25A30, SLC28A2, SLC41A3, SLC49A3, SLC6A5, SLC8A1, SMARCA4, SMIM2, SNRPC, SNTG2, SOX30, SPIN2A, SPINT3, SPR, SPTBN4, SPTBN5,
SYT12, TARDBP, TAS2R4, TCF20, TEC, TEX11, THAP9, THPO, THRB, TIMM8A, TK2, TLE6, TMEM59L, TMSB10, TNR, TRAV8-3, TRGV5, TRPC5, TRPC6, TRPM1, TRPV5, TSHZ2, TSPAN32, TSSK2, TTPAL,
UBC, UBE2D2, USP46, VAC14, VWA7, WWC1, ZC4H2, ZHX3, ZIC4, ZKSCAN3, ZKSCAN5, ZKSCAN8, ZMYM4, ZNF154, ZNF197, ZNF221, ZNF287, ZNF749, ZNF780B, ZNF8, ZNF816, ZNF835, ZNHIT1, ZSCAN32, ZSWIM1

Down-regulated or lower (300):
SNRPN, DEDD, TBC1D29P, NFATC4, CRYBG1, DLGAP2, NUP214, TSPY1, ZNF778, MYH15, TAF1B, LRRC41, TP53AIP1, SHANK1, SHOX, ARMH3, RBM34, DMXL2, ADGRB2, NRDE2, LILRB3, CREG1, KLHL36, DENND4C, RPS6,
NAT8B, LOC100288594, PMS2P4, POU3F4, ZNF174, CRYBB3, KRT33A, CLCN5, PBOV1, TEP1, GZMM, BMP15, SCCPDH, CYTH3, ADGB, NGB, MTMR7, HAT1, SDC1, NUMB, FEZF2, ADH5, ZNF771, NCR1, INTS15,
TLR4, CCDC40, PPIA, PILRA, RBBP5, MSRB2, B4GALT7, GABRA3, TRAPPC14, IFT54, VPS53, TIAL1, CNGB3, CAPZA2, SCIN, MON1B, CDKN2A-AS1, VCPIP1, MBTD1, MAPK8IP1, SLC22A13, GEMIN8, CD68, HOXB3, E2F1,
FAM224A, DIAPH2, BTBD8, DLD, PLSCR2, AAK1, JPH2, ELP6, RPGR, CORT, POLA2, CNDP2, PRPF39, PARP16, NDST2, ZSWIM8, LOC57399, HTR7P1, H2AP, DDX18, FEZ2, SRPK3, KDM4C, TNP2, TRBV10-2,
TLL2, TREH, TMEM109, FAM120A, SCAND2P, PPARG, HS2ST1, KIF26B, TPT1, OR7E87P, UBAC1, NFX1, KRT8, KLHL22, REM1, EVI5, DMC1, PIGO, TNFRSF10D, FGF6, TECTA, RINT1, CBLL1, ZMYM2, CD58,
CLASP2, ATXN3L, LIN7B, KCNJ4, SP3P, FSHR, VIP, ANAPC13, BTBD7, LOC100287590, ATP2B3, GSN-AS1, SEMA6B, TAS2R16, SCN1B, GABRA1, BTC, ZNF286A, GALR2, CLPX, EIF1B, ZBP1, KCNH1, ARFGAP1, PLCH1,
SNCB, L2HGDH, TBL1Y, FLT1, CHRNA4, RPL34, RBMY2FP, POLL, GATB, KIAA0509, RNF38, SLC66A1, ADAMTS20, IL5RA, NAT8, NUS1P3, HOXB8, HTR6, UBE3C, GHITM, CRYGC, NRXN3, TUT7, PHAF1, CPNE3,
CMKLR1, PHF2, FRMPD4, EIF2S1, IGHV5-78, GPR135, ADCYAP1, GK, GNPDA1, POLR3F, TTTY2, ZNF224, JPH3, PART1, KLK15, ELAC1, CABP1, CNKSR2, DELEC1, ING1, TMCO1, SLC13A1, MKRN7P, FEM1B, KRTAP5-9,
TIMELESS, GRM1, SMG7-AS1, PLAA, ARHGEF12, SIGLEC9, KALRN, H4C6, SUV39H2, SLC13A3, FAABTP, OSM, DRD1, PAXBP1, N4BP2L1, MIA2, LOC100507164, BCL9, CNTN2, ATP11B, THAP11, KIF1C, PPP1R37, ZNF223, SOS2,
ATG5, ZMYM5, SPG21, PCNX1, PDCL, ENTREP3, CYP2D6, PCDHGB6, EEF1AKMT2, CFAP46, FAM182B, COA1, MRE11, TUBA8, FGF8, SIGLEC7, CDK13, THAP3, MAP2K5, SEC14L4, LOC100294145, WNT8B, AKAP5, NELFA, TMEM121,
SLC26A1, LMTK2, OR1A1, SDHB, C10orf95, SLC11A2, LOC92249, BBS4, SPATS2, ASIC1, FGF16, SPATA6L, KIR3DX1, POLR3D, KIR2DL1, TTTY14, PEX13, STXBP3, MIR622, RAB28, DNM1, HOXA2, PRKAA2, ASCL2, KCNV1,
HNRNPA1, CHUK, RHBDF2, PARD3, TEX13B, DNAI2, KHK, RSU1, CYRIB, OR10H1, PURG, YME1L1, HGC6.3, ADRB1, MSH3, HNRNPDL, FER1L4, KCNJ14, CPS1-IT1, MORC3, CSF2RA, SAFB2, LAMB4, PAPOLG, AGK
